LJP006 HME1 3H-GSK-2126458-10
Homo sapiens, Enrichr library LINCS L1000 Chem Pert

Set type: genes differentially expressed after treatment with a drug or compound
Resource: https://clue.io/

Up-regulated or higher (63):
AMIGO2, ARID4B, ARID5B, CAP2, CCN5, CD55, CDKN1C, CHI3L1, CHRDL1, CXCL2, DCN, DNAJB2, DPP4, FUT1, GABARAPL1, GADD45B, GDF15, GOLGA8A, GZMA, HBP1, HLA-DQA1, HSPB8, IER3, IFRD1, IRS2,
ITM2A, KLF9, KLHL21, MAP3K8, MT1M, NFIL3, NFKBIA, NRIP1, NUPR1, OPN3, OPTN, PAPSS2, PDE4DIP, PKD1P1, PLA2G2A, POLE2, RALA, RALGDS, RARRES1, RASGRP1, RGS2, RNF167, RNMT, SAT1, SEMA3C,
SERPINF1, SNHG32, SOD2, SOS1, SOX4, SPON1, SST, STX1A, TFRC, TMEM100, TSC22D3, VAMP4, ZNF277

Down-regulated or lower (69):
- CRIP1 (cysteine rich protein 1)
- CKS2 (CDC28 protein kinase regulatory subunit 2)
- TNS3 (tensin 3)
- GSPT2 (G1 to S phase transition 2)
- SLIRP (SRA stem-loop interacting RNA binding protein)
- CCNE2 (cyclin E2)
- FSCN1 (fascin actin-bundling protein 1)
- TACSTD2 (tumor associated calcium signal transducer 2)
- SDC4 (syndecan 4)
- PI3 (peptidase inhibitor 3)
- GPX2 (glutathione peroxidase 2)
- AXL (AXL receptor tyrosine kinase)
- CHIC2 (cysteine rich hydrophobic domain 2)
- PTPRN2 (protein tyrosine phosphatase receptor type N2)
- PDGFC (platelet derived growth factor C)
- ADO (2-aminoethanethiol dioxygenase)
- DACH1 (dachshund family transcription factor 1)
- CCN1 (cellular communication network factor 1)
- FGFR3 (fibroblast growth factor receptor 3)
- BLCAP (BLCAP apoptosis inducing factor)
- GSTP1 (glutathione S-transferase pi 1)
- HHEX (hematopoietically expressed homeobox)
- SPRR3 (small proline rich protein 3)
- DKK1 (dickkopf Wnt signaling pathway inhibitor 1)
- SKP2 (S-phase kinase associated protein 2)
- CST1 (cystatin SN)
- FST (follistatin)
- CADM1 (cell adhesion molecule 1)
- NKX3-1 (NK3 homeobox 1)
- MAT2A (methionine adenosyltransferase 2A)
- RNF128 (ring finger protein 128)
- NET1 (neuroepithelial cell transforming 1)
- IGFBP7 (insulin like growth factor binding protein 7)
- AURKA (aurora kinase A)
- SNAP25 (synaptosome associated protein 25)
- ALB (albumin)
- PTX3 (pentraxin 3)
- KRT5 (keratin 5)
- SPINK1 (serine peptidase inhibitor Kazal type 1)
- THBS1 (thrombospondin 1)
- PPP2CB (protein phosphatase 2 catalytic subunit beta)
- EIF4E (eukaryotic translation initiation factor 4E)
- SPRR1A (small proline rich protein 1A)
- FOSL1 (FOS like 1, AP-1 transcription factor subunit)
- AASDHPPT (aminoadipate-semialdehyde dehydrogenase-phosphopantetheinyl transferase)
- HSPA1A (heat shock protein family A (Hsp70) member 1A)
- KRT13 (keratin 13)
- UBE2S (ubiquitin conjugating enzyme E2 S)
- CTSZ (cathepsin Z)
- RRS1 (regulator of ribosome synthesis 1)
- IL1B (interleukin 1 beta)
- PDZK1 (PDZ domain containing 1)
- KRT19 (keratin 19)
- SERPINA1 (serpin family A member 1)
- LMO2 (LIM domain only 2)
- ALCAM (activated leukocyte cell adhesion molecule)
- ID1 (inhibitor of DNA binding 1)
- PNP (purine nucleoside phosphorylase)
- TFAM (transcription factor A, mitochondrial)
- NTRK2 (neurotrophic receptor tyrosine kinase 2)
- CEACAM5 (CEA cell adhesion molecule 5)
- DUSP7 (dual specificity phosphatase 7)
- FABP6 (fatty acid binding protein 6)
- FGFBP1 (fibroblast growth factor binding protein 1)
- CCND1 (cyclin D1)
- CDC20 (cell division cycle 20)
- CDC42EP3 (CDC42 effector protein 3)
- MAGEA1 (MAGE family member A1)
- NAT1 (N-acetyltransferase 1)
